Organism: Mus musculus
Source: Enrichr library HDSigDB Mouse 2021
Set type: gene signatures collected for Huntington's disease research
Resource: https://www.hdinhd.org/

Genes (409):
Aarsd1, Abca5, Abcb9, Abcf2, Abcf3, Abcg4, Abhd14a, Ablim2, Abtb1, Ache, Acot7, Acrv1, Actl6b, Actr1b, Adarb1, Adcy1, Adprhl1, Aftph, Ahi1, Als2, Ankrd29, Ankrd34a, Anxa6, Ap2a1, Ap2a2,
Ap2m1, Ap2s1, Ap3b2, Apba2, Apbb3, Arhgef11, Arl3, Asb13, Asns, Atg16l1, Atl1, Atp13a2, Atp1a1, Atp2b2, Atp2b3, Atp6v0a1, Atp6v1b2, Atp6v1e1, Atpaf1, B4galt6, Baiap2, Bbs7, Bcl7b, Bmerb1, Bscl2,
Btrc, C2cd2l, Cables2, Cabp1, Cacna2d2, Cacna2d3, Cacnb1, Cacng2, Cadps, Cadps2, Caly, Camk1d, Camk1g, Camk2b, Camk2g, Camkv, Camsap3, Camta1, Cand2, Cap2, Caprin2, Ccdc184, Cckbr, Cd99l2, Cdh12,
Cdh18, Cdh22, Cdk5, Cdk5r2, Cdr2, Celsr2, Cend1, Cep170b, Cers6, Cfap91, Chga, Chrm1, Chsy3, Clcn6, Clip3, Clstn1, Cntnap1, Cntnap2, Copg1, Coro2a, Cplx1, Cpne4, Cpne5, Csl, Cul3,
Cyb561, Cyp2e1, Cyp4x1, Dcaf4, Dctn1, Ddx24, Depdc5, Dhdds, Dhps, Diras1, Dlg3, Dlgap2, Dlk2, Dnajc27, Dnm1, Doc2a, Dop1a, Dpp10, Dpp6, Dynlt5, Eef1a2, Elapor1, Elavl4, Elovl4, Emc1,
Eno2, Entpd6, Epb41l1, Epgn, Ephb6, Epm2aip1, Erlec1, Esrrg, Etnk2, F12, Fam174b, Fam241b, Fam81a, Farsa, Fbxl15, Fbxo33, Fbxw7, Fgf9, Fhl2, Fibp, Fig4, Flrt3, Focad, Frmpd4, Gabrd,
Gabrg2, Gal3st3, Galnt17, Galnt9, Gdap1l1, Gfra2, Gga3, Glce, Gls, Gls2, Got2, Gpr162, Grm8, Grsf1, Hapln4, Herc1, Hk1, Hmg20a, Hps6, Hsdl1, Hspa12a, Ica1, Idh3a, Idh3g, Ift122,
Igfbp6, Ina, Inpp4b, Inpp5j, Ints11, Ints5, Ipcef1, Iqsec1, Itpr1, Jade1, Kalrn, Kcnip4, Kcns2, Kif17, Kifap3, Klc1, Klc2, Klhdc3, Krt222, Lcmt1, Ldb2, Lgals8, Lmo7, Lnx1, Lpcat4,
Lrfn2, Lrfn5, Lrrc20, Lrrc49, Lztfl1, Madd, Magee1, Map1s, Map2k5, Map3k9, Mapk1, Mapk13, Mapk8ip2, Mark1, Mcf2, Mcm4, Me3, Men1, Mical2, Mkx, Mlip, Mphosph8, Mpp1, Mrps2, Mtmr7,
Mycbp2, Myoz3, Mypop, Napb, Ncald, Nckipsd, Ndel1, Ndfip1, Ndrg4, Necab3, Nefh, Neurl4, Nfyc, Ngef, Nkrf, Nmnat2, Nomo1, Nos2, Npm2, Nptn, Nptx1, Nsf, Nsg1, Nuak1, Nudcd3,
Obi1, Ogdh, Ogdhl, Orc5, Osbpl10, Osbpl3, Otub1, Oxr1, Pak1, Pak3, Pam, Pank4, Pcsk1, Pds5b, Peli3, Pex14, Pfkp, Pgbd5, Phkg2, Pi4ka, Pin1rt1, Pisd, Pkm, Pknox2, Plcl2,
Plpp7, Pnkd, Pomgnt2, Popdc3, Ppl, Ppme1, Ppp1r3f, Ppp1r7, Ppp2r5d, Prdm2, Prep, Prkag2, Prkce, Prpf19, Prrt3, Prss3l, Psmd2, Pth2r, Ptpn3, Ptprn, Ptprt, Pwwp2b, Rab11fip5, Rab15, Rab37,
Rab40c, Rab6b, Rab9b, Rai1, Ralgps1, Rarb, Rbfox1, Rcan2, Reep1, Rell2, Retreg2, Rgs7, Rhbdd2, Rnf123, Rnf26, Rnf41, Rnmt, Rprml, Rrp12, Rtn2, Rundc1, Rusc1, Sae1, Scamp5, Scg5,
Scn1b, Scn4b, Sema3a, Sema4f, Sertad4, Sez6l2, Sh3gl2, Shroom2, Slc12a5, Slc16a14, Slc17a7, Slc22a17, Slc25a12, Slc29a1, Slc33a2, Slc38a1, Slc39a10, Slc39a3, Slc66a2, Slc6a15, Slc6a17, Slc9a6, Slitrk3, Slitrk4, Slitrk5,
Smap2, Snap47, Snap91, Sncb, Spryd3, Sptan1, Srgap3, Ssbp3, Ssx2ip, St3gal6, Stac2, Stambpl1, Stat4, Stau2, Steap2, Stx1a, Stx3, Stxbp1, Sugp1, Sult4a1, Sv2a, Sv2b, Syn2, Syndig1, Syngr1,
Syp, Tagln3, Tbc1d25, Terf2, Tesc, Themis, Thoc5, Thy1, Tmem130, Tmem169, Tmem268, Tmem59l, Tox2, Trappc14, Trappc9, Trim3, Tro, Try5, Tspyl2, Tubg1, Tubg2, Twf2, Ube2o, Ubl4a, Unc13a,
Usp11, Usp5, Vamp1, Vamp2, Vdac3, Vps33b, Vsnl1, Wdr54, Zbtb24

Set: Autistic Brain Down-Regulated Interneuron Gene Module PMID21614001
Study: PMID:21614001
